KCNG1 knockdown 96h MCF7
Homo sapiens, Enrichr library L1000 Kinase and GPCR Perturbations

Set type: genes differentially expressed after knockdown, knockout, mutation or overexpression of the named gene
Resource: https://clue.io/

Up-regulated or higher (300):
MARK2, MEPE, PDPK1, POLR2A, LZTR1, MLL4, OXT, RPL24, SLC4A10, TPT1, TBX6, PDE11A, KCNJ4, SCAND2P, SLC9A1, SCAND1, PIAS4, LOC100134713, TTLL1, CFAP43, GRK4, KRT37, SPIN2A, ATP2B3, VRK3,
GRIN1, MORC1, MTHFR, GRIN2B, ZFTRAF1, FOXP3, SLC9A5, PSG1, ELL, KIAA0319, BAZ2A, ADGB, FGF8, CACNA1C, IRGC, CCAR2, GPR50, PSORS1C1, ADCY10, MYO15A, FKRP, ACRV1, USP29, GPR68, HEXA-AS1,
KIF25-AS1, PKD2L2, RNF126P1, ZNF780B, CRYBA1, DOC2A, FBXL18, ITGB1, CFAP74, RBPJL, OPRM1, ANKS1B, KCNV1, PHF24, UBE3A, VIPR2, DIAPH2-AS1, FN3K, LINC00837, PLCH1, ACTL7B, ZBTB32, CST8, LOC400084, SLC5A7,
NPY2R, CDK20, PPFIA2, CLOCK, NR2E3, ADRA1A, ADAM18, KCNV2, PTENP1, NFKBIB, QPCTL, DNAJC16, MIP, TRPC3, RCVRN, PRAMEF12, IRS4, DLGAP1, VHL, STRN4, SMG7-AS1, LDHAL6B, SYT13, NECTIN1, TIGD6,
GPX5, ASIC3, KRTAP9-9, GDNF, GAD2, RNF126, TAS2R13, PER2, PCDHB8, IGH, OPRK1, CYP2D6, OR5I1, TOM1, CDH20, PCDHA6, SRD5A3, PLSCR2, RSPH14, HES2, KMT2D, CAPN10, DRD2, LPAL2, ACTG1,
EYA3, TRPC5, AFF2, DIPK2B, PDIA5, CYP2U1, H2BC14, ESRRB, LOC100130331, AGBL3, AKAP5, GPR6, HTR5A, NTN3, GRIA3, CDK3, MYLK3, PIWIL1, TEX12, ZNF132, IFT54, MAGEB3, RBM19, PRKCG, NOVA2,
LATS1, SBNO1, CYLC1, KDM6B, TEF, ITCH, RBMXL2, HTR7P1, GPR25, MCF2, ABCB8, KIF26B, ZNF471, GRM5, TXNRD3, EDDM3A, CDH8, LOC100130354, FAM182B, RAX, OMP, SSX5, POU6F2, CNOT4, MAPK8IP3,
GPR135, TRPC7, TBX1, FSCN2, MSC, RPL13A, PLA2G6, CNKSR2, GNPDA1, CCN4, FBXW10B, DRD3, ATF7, GPR21, LCOR, CD300C, PRKD1, ZNF280B, KLF8, ID2B, KRTAP1-3, SMG6, LY6G6E, GSG1, MASP1,
TNP2, NECAP2, PYGO1, MRPS18C, NXF1, SOX14, AFF3, BAHD1, PCDHB17P, HUNK, CAMK2A, H2AC15, LRRC14, GFRA2, HOXB8, KRTAP4-7, SEMA3D, FAM13C, IFNA8, KCNC3, TAS2R7, TLL2, BRDT, NEURL1, CACNA1G,
H2BC15, SNAPC4, NF2, HOXD12, FBXO24, CPNE7, UBE2I, FHIP2B, STOML1, RPS6, TSPY1, CACNG1, NOS1, GSTK1, RS1, CTAGE11P, ADAMTS20, ZBTB7A, MAP1A, NAA60, SOX30, HTR7, MATN1, KLHL1, PPP1R37,
CHRNA4, PPP4R2, S1PR2, ZKSCAN5, ZNF234, HOXA6, PRODH2, OR2B2, TSBP1, ADAM3A, GRIN2D, DLGAP2, BARX1, RASGRF1, SEMA6B, CRACDL, SPACA1, MAPK11, MUSK, ALDH1L1, PAPOLB, PDYN, TMEM53, PPIAL4A, SLC66A3,
LOC1720, TNP1, SLC22A11, SEC14L4, PBOV1, IQCH, SCNN1D, ETV3, ZNF770, LOC220077, ZNF355P, OR7C1, POFUT2, POU3F4, RUNX1, CT62, RAB40A, MIER2, KEAP1, PCDHA2, HS3ST3B1, CCT8L2, TEX28, MBD2, OR10C1

Down-regulated or lower (300):
ABHD14A, ADAMTS6, ADGRG3, ADGRV1, ADH5, AKIRIN2-AS1, ALMS1, ANKRD55, APC, APOL5, ART1, ATF2, ATP10B, ATP5PD, AVP, BLTP1, BNIP3, BPHL, BPY2, BRCA2, BRME1, BRSK2, BTF3, BTNL2, CCDC15,
CCNT2, CCP110, CCR6, CDCA4, CEP131, CFAP68, CHD9, CHEK2, CLASP2, COX11, COX6C, CREBZF, CRYGB, CTCF, CTNS, CTRL, CZIB, DDR1-DT, DNAH2, DNAJC10, DNASE2B, DOK3, DUS1L, DYM, ECE2,
EIF2AK3, ELK4, ENOPH1, EPB41L4A, EPM2A, ERC1, ESRRA, ETAA1, EXO5, EXOC6B, EXOC7, EXOSC1, FABP2, FARS2, FASTKD2, FBXO22, FDPS, FFAR3, FLJ21369, FOXD2, FRMD4B, GABARAPL3, GABRR2, GAS8-AS1, GCGR,
GCNT4, GNAS, GNAT3, GOLGA2P5, GP6, GPATCH4, GPI, GRAP, GRM8, GSTCD, GTF2H1, H2AC25, HAUS5, HESX1, HEYL, HHLA1, HLA-F-AS1, HMBOX1, HMG20B, HNRNPA3, HNRNPR, HPSE2, HTR4, HYI, IFNA10,
IFNA14, IFNA17, IFNA21, IFNA7, IFT25, IL1RAPL2, INCENP, ING4, IPO8, IRF4, KCNAB3, KCNB2, KCNK7, KCNMB2, KIAA1654, KIF13A, KIF24, KIFC1, KLF17P1, KLHL28, KPLCE, LAMB4, LARS1, LCMT2, LENEP,
LINC01558, LINC01963, LOC100294145, LOC389906, LOC730227, LRAT, LRRC40, LSM5, LY9, MAPK13, MAST1, MAST2, MBNL1, MCF2L-AS1, MECP2, METTL2B, METTL3, MFAP3, MLYCD, MMP26, MMUT, MT4, MTCL2, MTR, MYCBP2,
NDUFA1, NENF, NEUROD4, NFRKB, NFX1, NIPAL3, NKTR, NNT, NPFFR1, NPHP1, NPRL2, NPVF, NUDT7, NUP85, NYX, OR12D3, OR1A2, OR1F1, OR1F2P, OR2S2, OR7A17, OR7C2, OR7E19P, OR7E24, OSGEPL1,
P2RY1, PABPC1, PACC1, PAFAH1B1, PAIP1, PARP2, PATZ1, PAX4, PBRM1, PCDHGA1, PCDHGA11, PCDHGC3, PCNX2, PHC3, PHLDB1, PIK3C2A, PIK3R4, PKNOX1, PLEKHA8P1, PLEKHG3, PNLIPRP1, PNLIPRP2, PRDM11, PRDX2, PRKN,
PROZ, PRP4K, PRY, RAD17, RAD51B, RAN, RB1, RBM25, RBM34, RBMY2FP, REG1CP, RFX5, RIF1, RIPPLY3, RNMT, ROBO3, ROCK1, RPA2, RPL29, RPL36AL, RPL4, RPL5, RPL8, RPS16, RPS17,
RPS25, RPS6KA1, RRH, RRN3P1, S100A5, SIRPB1, SIRT5, SKIC3, SLC19A4P, SLC1A7, SLC22A13, SLC25A21, SLC25A23, SLC35A1, SLC67A2, SLC9A3, SLCO2B1, SMAD4, SMC2, SMR3A, SNRNP200, SNX29P2, SOS2, SPINT3, STX7,
SUMO4, TACR1, TAF6L, TAFAZZIN, TAP2, TAS2R1, TBL1Y, TDRKH, TEX15, TLE6, TMEFF1, TMEM109, TMEM131L, TMLHE, TOPBP1, TRAIP, TRMT13, TRPM8, TTC31, TTLL5, TUBB7P, TUBGCP3, TUT4, TXNRD1, USH2A,
USP34, USP49, VEZT, VPS13C, XCR1, YTHDC2, ZBTB7C, ZFYVE16, ZNF10, ZNF154, ZNF197, ZNF202, ZNF253, ZNF257, ZNF41, ZNF44, ZNF480, ZNF550, ZNF571, ZNF76, ZNF813, ZNF839, ZNF93, ZSCAN26, ZSWIM1
